Organism: Homo sapiens
Source: CM4AI KOLF21J CRISPRi Gene Perturbation Atlas, Harmonizome

Up-regulated genes (483):
TJP3, PNMA2, PRKAB1, COL8A2, PER1, RAB27B, DTX4, HAUS8, PPP1R15A, RAP1GAP, CFAP251, ACTN3, C1orf226, KRT7, CFAP20, VSIG10L, ALG14, HLA-DRB1, CYP39A1, AP4B1, NFATC2, GRK5, SUFU, ROGDI, LHX4,
ASIC4, PLEKHF1, SNX22, CILP2, INCA1, CASS4, TAF12, SEC14L2, ID2, ZBTB1, GJB7, SLC5A11, PSME3IP1, CIBAR1, SCUBE3, ZNF618, SH3BGR, DNAJB4, CLSTN2, PEX11B, ARHGAP15, GPR27, ARHGAP9, FBXL13, SLK,
CPLX2, THRA, DDR2, LIN7B, SATB2, HDHD3, NOTCH2NLA, HLA-F, MPP3, SHF, SELENON, ZNF576, STARD8, GLYATL1, MROH6, SLC35E4, H2BC13, PPIC, CD40, ITGA2B, POU4F1, CLPSL2, CRABP2, CCND2, MYOCD,
ZFPL1, PLRG1, C1orf116, SSPN, PIK3C2A, MGAT2, PIGO, ITGA9, SLC22A15, SNTG1, C1orf105, ZNF865, ERAP1, SLC2A8, NR1D1, AKAP3, ZFAND2A, TGFB1I1, FKBP7, BTBD18, CYB561D2, SUCLG1, UGT3A1, PFKL, TOR3A,
DYNLT5, CIAO3, ADAMTS13, TSLIG3C, NGEF, H2AC13, ICMT, DRC3, APCDD1L, ZNF777, HIF1AN, ODAD4, CSAD, DPPA2, SLC25A40, CEP152, TAF5L, IRGM, PYGO1, TOM1L2, ZKSCAN7, RGPD8, OR3A1, LIPI, SLC22A4,
UBE2J2, GRID1, ABHD11, KAT2B, KDM8, ENDOV, SPHK2, ACRV1, NPRL2, KCNJ10, ADRA1A, PLD1, CHCHD1, CFAP221, DYNLT3, SPRYD3, EXOC6, EHBP1L1, PLEKHG5, ERCC4, C15orf40, TLR3, HIPK3, TRIM9, SCARF1,
SLC22A1, SHISA7, PRDM16, SNAI1, IL15, JAK2, IL17C, KCTD14, CS, HSPB8, FRG1, CCDC149, STARD10, SLC16A9, PCSK6, MAPK12, DCHS1, SPTBN4, TSC2, ZSCAN31, CYFIP2, ASRGL1, ADORA2A, ZNF174, GMPR,
EPHA8, SLC19A3, SLC25A44, LIX1L, ANKRD36B, INTS1, EPHX2, MATN3, RAB26, CCSER1, TMEM254, TAF5, EBNA1BP2, SNTA1, ZNF226, ADH4, ENGASE, BCS1L, TBC1D22B, MUC6, ALDH1L2, XKR7, FAM185A, PPP1R16B, SLC25A51,
ZKSCAN8, ZGPAT, MYG1, RNPEPL1, PLBD2, ISY1, TOLLIP, C9orf72, PRRG2, FBXL2, NT5E, BST1, SETMAR, ADAMTS18, CHRNB1, FBXO31, CCDC28B, CHMP6, KLF5, LOC112694756, PTPN5, MT1M, NECAP1, FGF14, SMU1,
CASK, NKRF, ZCWPW2, TRIM65, SERPINA10, OPRL1, MNMIP1, CCDC62, PDK2, ACVRL1, RBM12B, NSA2, RBM22, TFPT, ZNF518B, SLC12A2, NXNL2, ARHGEF5, DECR2, C1orf210, PI4KB, SRSF10, SUV39H1, SLC10A7, TMSB15B,
ANKFN1, NEFH, HDAC3, TMEM62, LRFN4, NABP1, FUT4, ANKRD45, MYBPC1, IKZF1, MXD1, AKT1S1, POMZP3, NUP62, SLC1A4, PARP12, CMTR2, TMBIM1, HSPA1B, FAM53A, WFDC10B, YKT6, AP5M1, MAST3, AKR1C1,
ZNF438, HNF4G, COLGALT1, NAA30, CEP192, C19orf81, GOPC, CHST2, APOLTP, SAMD3, IFIT2, ITIH4, SMTNL2, TMEM89, CYTH2, ZBTB8A, RAP2A, NANOGP8, F12, CKMT1A, PRH1-TAS2R14, MMAA, JAKMIP1, ZNF112, TTF1,
ESCO1, NADSYN1, COL9A3, SLC38A6, ACOT2, KCNS1, BCL6, IL17RC, SPIB, TOR1A, TRO, ACTRT3, NMBR, ULK2, RASSF6, ZNF446, KTI12, COPS6, CKAP2, TSPAN5, EVI5L, TMPRSS4, LIMD1, CBLN1, FHL2,
MYO5B, NFIX, PHKA1, MLXIPL, PGGHG, P2RX5, PIGM, TMPRSS5, DACT2, H2BC10, BTN3A3, CXCL6, KLHL17, FGFRL1, NOAZFP, PLEKHM3, ANKRD46, FCN3, ENTPD5, CHST6, ARHGAP6, SLCO2B1, ACSL1, FAM186A, PFKFB4,
FAHD2A, ICA1L, EDEM1, MIMS2, ADAM15, ZSCAN23, PRKCE, SMIM13, MSH6, VWF, DGAT1, MELTF, SLC26A5, NLRX1, FCHSD1, PPM1K, PLXDC2, ADRA2C, ZNF189, NTF3, KIFC2, CSKMT, ARFRP1, ASPNAT, YAE1,
NET1, MARCHF4, BTNL8, STX10, CILK1, UNC5A, GIPR, NR1I2, ZFP62, THSD4, AZIN2, ST14, H3C14, CXCL14, BLZF1, EFCC1, RTEL1, FOXB1, SKIDA1, KAT2A, MARCHF11, PPP2R2B, RNF32, EPB41L1, ALDH5A1,
BAK1, ELN, PDRG1, DNAJC30, B3GALT4, ZBTB48, GABPB2, GRB7, SAMHD1, SETDB2, ALG10, NFKB1, MYL12B, RBMX2, GPR135, PLCD3, FIBCD1, CACYBP, PLBD1, PCDHGA10, DCK, CNEP1R1, CAPN2, TMEM167A, HAUS3,
CLASP2, C3orf70, SHARPIN, TRIP10, ZBTB22, CHTF8, RNF128, PCBP3, FN3K, MYO1B, TMIGD3, SLC35A1, ACAD9, LOC730098, UTP25, ALKAL2, TNK2, PLAC8, MOG, GALE, ETHE1, PPP1R36, FBN1, KCTD19, CLTB,
PARVG, SCYL3, CHKB, DRC4, SIRT6, TRMT2A, FSCN3, FASTKD3, TMEM52, QSOX2, ONECUT2, SRL, PNPLA6, IL17RB, GPR3, IKZF4, BEGAIN, PRAF2, PSD, DHX37, PHLDA1, SPATA13, PSD4, TRIM54, SLC25A34,
SULT1A2, MUC12, KLF10, NPSR1, SIGLEC15, INKA2, SPDYE16, LSMEM1

Silenced gene: UTP6
